LHX1 MUT ABLATION MOUSE GSE4230 CREEDSID GENE 775 UP
Mus musculus (genes given as human orthologs), ChEA3 benchmark signatures

Content: genes that go up after a single transcription factor is knocked out, knocked down or overexpressed (GEO study)

Genes (367):
ABRACL, ACTN4, ACTR3, ADSS2, AHCY, AIMP1, AKR1A1, ALAD, ALDH1A2, ANP32B, ANXA5, AP1M1, AP2S1, APEX1, APLNR, APRT, ARHGDIA, ARL2BP, ATP1B3, ATP5F1A, ATP5F1B, ATP5PB, ATP6V0C, ATP6V0D1, BAG1,
BAG6, BANF1, BEX3, BRD2, BRI3, BRK1, BSG, C1QBP, C1QTNF12, CAPN6, CAPNS1, CARM1, CBFB, CCND2, CCT5, CCT7, CDH11, CDH2, CDK4, CDKN2D, CHD3, CHTOP, CITED2, CKS1B, CKS2,
CNIH1, CNN2, COL1A1, COL1A2, COL3A1, COP1, COX4I1, COX7A2L, COX8A, CPSF1, CREG1, CRIP2, CRTAP, CRYM, CSNK1G2, CSNK2B, CSRP2, CST3, CTBP1, CTBP2, CTPS1, CTXN1, CXXC5, DAD1, DAP3,
DCAKD, DCTN2, DDAH2, DDB1, DENND5A, DHRS3, DMAC1, DNAJC9, DNMT1, DSTN, DUT, EEF1E1, EEF2, EID2, EIF1, EIF1B, EIF3B, EIF3D, EIF3F, EIF3K, EIF4A1, EIF4A2, EIF4ENIF1, EIF5A, ELOVL5,
EMG1, EZH2, FAT4, FAU, FBN2, FLNA, FN1, FNBP1L, FNTA, FOXC2, FTH1, FYRD1, FZD2, GABARAP, GALK1, GAPDH, GCSH, GGA2, GLRX5, GNA11, GNB2, GNG10, GPX1, GPX4, GSTM5,
H1-10, H19, H2AX, HDGF, HMGB3, HNRNPA2B1, HNRNPM, HOXC10, HOXD10, HOXD11, HUNK, ID1, ID3, IDH3G, IFITM2, IFITM3, IGF2, IGFBP2, IGFBP4, ILK, IRF2BP1, ISLR, ISYNA1, ITM2A, ITM2B,
KIF26B, KRT8, LAMP1, LARP1, LBH, LGALS1, LHFPL6, LIG1, LSM2, LSM5, MAGED1, MAGOH, MAPKAPK2, MARCKSL1, MCM7, MDK, MEIS2, MEST, MFAP2, MFAP4, MGP, MIF, MLF2, MMP2, MPND,
MRFAP1, MRPS17, MTA2, MTCH1, MTX2, MYH10, NAA38, NAP1L1, NAXE, NDN, NDUFA3, NDUFS3, NDUFS7, NELFB, NNAT, NOP56, NPTN, NR2F1, NRP1, NT5DC2, NUDC, NUTF2, OAT, OCIAD1, ODC1,
P4HB, PABPC4, PABPN1, PAFAH1B3, PAIP2, PAPSS1, PDCD6, PEBP1, PENK, PFKL, PFN1, PGAM1, PGD, PGLS, PHLDA1, PHLDA3, PHPT1, PIGQ, PKM, PLAC8, PLAGL1, PLPP3, PNP, POLD2, POLR1H,
POLR2L, POLR2M, POSTN, PPDPF, PPIB, PPID, PPM1G, PPP1CA, PPP4C, PPRC1, PRDX2, PRDX3, PRDX5, PRELID1, PRMT1, PRPF8, PSAP, PSAT1, PSMB5, PSMB6, PSMC5, PSMD14, PSMD8, PTMS, PTOV1,
PUF60, PXDN, QRICH1, RACK1, RAMP2, RBBP4, RBP1, RCN2, RHOB, RNF149, RNF187, RNPS1, RPL11, RPL19, RPL28, RPL32, RPL36, RPL41, RPL8, RPLP0, RPLP1, RPLP2, RPRM, RPS10, RPS2,
RPS27L, RPS8, RPS9, RUVBL1, RUVBL2, S100A11, SAR1A, SARAF, SDHC, SEC13, SEC61G, SELENOP, SELENOW, SEPTIN9, SERPINH1, SF3B3, SFR1, SFRP2, SH3BGRL3, SHISA3, SIVA1, SIX2, SMAD4, SMARCA4, SMYD2,
SNAI2, SNRNP27, SNRPA, SNRPB, SNRPF, SNU13, SNX17, SP3, SPARC, SPTSSA, SRM, SRRT, SSR3, SSRP1, STRN3, STRN4, SUMO3, TBCB, TEAD2, TECR, TFDP1, TGFBI, TIMM13, TIMM23, TLE5,
TMCO1, TMEM165, TMEM256, TMEM98, TMSB10, TOMM6, TPI1, TPM4, TPST1, TRIL, TRIM28, TRIM35, TSC22D1, TSPAN3, TSPAN6, TTYH3, TUBA1A, TUSC3, TXN2, UBA2, UBE2C, UBXN1, UGDH, UNCX, UQCR11,
UQCRC1, UQCRFS1, UTP3, VCP, VIM, VKORC1, VPS28, VPS72, WDR82, WNT4, XIST, XPO6, XRCC1, YBX3, YWHAE, YWHAH, YWHAZ
